Organism: Homo sapiens
Source: Harmonizome dataset LINCS L1000 CMAP CRISPR Knockout Consensus Signatures
Set type: gene perturbation
Association: gene-gene associations by differential expression of gene A following perturbation of gene B
Measurement: gene expression by L1000 assay

Increased expression (249):
HSPA1A, C2CD2, KRT14, CD14, EGR1, LXN, CSTA, HSPB8, ETS1, HSPA6, CRABP1, MYB, TPD52L1, RELB, KRT19, ISG20, LAMC2, TFRC, CFD, CXCL5, EGR3, CXCL10, KRT15, CXCL8, S100A9,
CA12, KLK6, FOSB, IFI27, CRYAB, P4HA2, SHTN1, PAPSS2, CD163, SELL, GAB2, PRAME, IRS2, S100A7, SFN, TNFAIP3, BIK, CXCL11, F12, MSRB2, KLK10, MLPH, SPINT2, IKZF1, SLC7A5,
CHP1, TYMP, HSPB1, ABCG2, FCER1G, MNDA, LY6D, LCP1, PMAIP1, PFKP, DUSP10, CCL8, SERPINB1, MID1IP1, ACOT9, SNX11, RCAN1, PTK2, MOCOS, PTBP3, GAL, HMOX1, CDCP1, TSC22D1, GPM6B,
COL11A1, IL1R2, PHLDA2, SQSTM1, TRAF3IP2, HSPA2, SCGB2A1, PSAP, SAT1, MS4A6A, KIAA0753, ELF1, CRIP1, PIK3CD, KCNN2, ACKR3, MAGEA3, CCL15, RBM47, CSTB, DUSP5, ATF7IP, JUNB, VLDLR, KRT81,
ECHDC3, S100A14, TARP, ESRP1, PLAU, HSPH1, ZFP36, ADIRF, YWHAH, CTTN, GFPT2, WFDC2, BAMBI, ENAH, CDKN1A, SLC2A3, ATF3, IER3, MYO1B, SCGB1D2, IL6R, MAP4K4, DSP, PRR7, PDHX,
CCL20, GCH1, HSPA8, SERPINB9, HTATIP2, TNFSF4, JAK2, KCNJ2, TRIP12, RIPK2, AHNAK, LCK, MYO1C, C1QA, TMEM131L, CXCL13, SELE, INPP4B, RAB4A, SELENBP1, PLCL2, CHST11, S100A8, PLAUR, SCGB2A2,
SERPINB4, ARL4A, MT1X, TNFAIP2, MMP12, SLC43A3, AIM2, MCL1, ANKS1B, CXCL2, IL15, MT2A, RGS16, AZIN1, KLF6, ADAMTS1, GRB14, SLC15A2, STEAP1, BIRC3, LYST, MTPAP, NLRP2, ACSL1, KLK5,
ALOX5AP, TFAP2C, GADD45B, CNOT4, S100A10, TMPRSS4, NRCAM, BCL2L13, SERPINF1, CALCOCO2, CDH1, FMO2, ODC1, SPRR2B, FOSL2, HSD11B1, DNAJB1, TOB1, TRIM22, CTPS2, CYBA, ZNF586, AP2B1, S100A12, SLC19A2,
RNF139, CHAC1, MBL2, ZFAND5, SLC5A6, ZNF281, ZNF274, RGS10, LTBP2, RIMS3, OGA, LAIR1, ABHD5, EIF2S3, C1QB, ATP6V1C1, S100A11, MYO5A, GBP2, SMS, LCN2, ARHGAP32, MAGEA4, FXR1, FIS1,
CORO1C, YWHAE, SOX4, INSR, EPB41L3, PANX1, KLK11, ASCL1, ANGPTL4, SERPINE1, HCK, PON2, SYNCRIP, SLC39A8, SYNE3, DDX21, HDAC9, CEACAM6, TMEM176B, ZHX2, PCTP, SLC25A37, TUBB2A, CES3

Decreased expression (249):
ID1, AKR1C3, IGFBP5, SPINK1, GNAS, FGFR3, A2M, DHRS2, CPNE1, TIMP3, CD44, SNAP25, DMBT1, MXRA7, NELFCD, PCP4, FABP1, AKR1C2, YTHDF1, MEIS1, AKR1C1, GSTM3, RPN2, ERGIC3, AKR7A2,
SPARC, SDC2, REEP1, COL9A3, LRRC17, SPOCK1, ATP11B, AQP3, TXNDC9, PIN1, RPS4Y1, ACAT2, CIT, TLE4, ALDH1A2, CEMIP, CRIP2, TCF4, WT1, SIRT3, HTRA1, LGR5, DYNLRB1, GOLGA8A, UCKL1,
SRC, NR2F1, MARCKS, MAOA, KIF20A, PLLP, PRELID3B, AURKA, ZNF512B, SCAND1, APOB, PRKCZ, PDGFRA, APOA1, ZNF91, RRBP1, GSTA1, NDRG3, COLEC12, FHL1, GRIA2, GUSB, DUOX2, TOMM34, COL3A1,
NPRL2, DLK1, SELENOP, SLPI, ELN, CD74, KRT20, DAB2, RAB22A, PDLIM3, ARFGEF2, COL4A5, GPC3, SLC25A14, HS2ST1, PFDN4, DPM1, RAB5IF, BCHE, ATP5F1E, RPA3, CPB1, FLRT3, MANF, ALDOB,
COXFA4, THY1, CHKB, POGLUT2, OSBPL2, AKR7A3, ALB, KCNJ16, COL5A1, ATP9A, OLFM4, RNF128, CTSA, SLIT2, SFRP1, STAU1, TIMP1, GOT1, ANXA10, FAM162A, GGH, EIF6, PLAT, INAVA, NFATC3,
NPTX1, DHRS11, SDC1, CPE, PSAT1, PRUNE2, ATP2A2, HPGD, HLA-B, DNAJC12, YWHAB, S100A2, PIGT, CSE1L, NRGN, DACH1, MGP, PTCH1, FBN2, MMP1, SEPTIN10, TSPAN13, JAG1, MRGBP, RNF5,
EXT1, DES, LSM7, ABAT, TMSB15A, WLS, PXMP2, MYH10, CDKN2C, C7, DYNC2H1, PLCB3, FARP1, ALDH4A1, MFAP4, ITGA8, HYOU1, WNT5A, F2R, NTS, TIMM8B, P4HB, BRCA1, ID3, DCXR,
MSRA, ZIC1, ARID4A, IFT52, CDCA4, TCFL5, B4GALT5, TLCD3A, HOPX, MYH11, SPARCL1, MPC1, COQ8A, BGN, TMEM243, ZFP36L1, AHR, AHSG, RALY, AURKB, TMEM106C, ERBB4, ANXA4, ENG, GLO1,
CTDSPL, PSMA7, TBC1D8, FAM3C, CADM1, NDUFB6, LAMP5, GSS, LGALS4, CNTN1, PHTF2, CTNNBL1, KIAA0513, APOA2, DDX27, PPP1R13B, S100P, DLX2, CCND2, RERE, MB, DEAF1, APOM, LYPD1, ACSL5,
GPX2, DYNLL1, PCMTD2, BTBD3, WASF1, CLIC5, RTF2, HMG20B, LYZ, PLAGL2, CETN2, TPD52L2, SLC2A4RG, PSD3, TPX2, ADRM1, PTGER3, FBXO21, ACTA2, BMERB1, ITPRID2, TSPYL4, RHOBTB2, BEX1

Gene set: AHCY
adenosylhomocysteinase. S-adenosylhomocysteine hydrolase belongs to the adenosylhomocysteinase family. It catalyzes the reversible hydrolysis of S-adenosylhomocysteine (AdoHcy) to adenosine (Ado) and L-homocysteine (Hcy). Thus, it regulates the intracellular S-adenosylhomocysteine (SAH) concentration thought to be important for transmethylation reactions. Deficiency in this protein is one of the different causes of hypermethioninemia. Alternatively spliced transcript variants encoding different isoforms have been found for this gene. [provided by RefSeq, Jun 2009] (NCBI Entrez Gene Database, 191)
Link: https://ncbi.nlm.nih.gov/gene/191
